# HHLA2

Organism: Homo sapiens
Source: Harmonizome dataset LINCS L1000 CMAP CRISPR Knockout Consensus Signatures
Set type: gene perturbation
Association: gene-gene associations by differential expression of gene A following perturbation of gene B
Measurement: gene expression by L1000 assay

HERV-H LTR-associating 2. This gene encodes a protein ligand found on the surface of monocytes. The encoded protein is thought to regulate cell-mediated immunity by binding to a receptor on T lymphocytes and inhibiting the proliferation of these cells. Alternate splicing results in multiple transcript variants. [provided by RefSeq, Sep 2013] (NCBI Entrez Gene Database, 11148)

Increased expression (250):
COG7, SLPI, SSBP2, JCHAIN, AKR1C3, TNFSF10, TM4SF1, ADO, FIS1, TFPI2, MUC16, NPIPB3, WFDC2, KYNU, CD48, CYP1B1, KRT19, DEFB1, MDK, BHLHE41, TGM2, LCN2, CYP4B1, CHAC1, HERPUD1,
FOLR1, FABP5, C3, DIPK1A, BIRC3, TFRC, EYA2, ITM2A, LYPD1, CXCL8, UCHL1, SERPINA5, OXA1L, CLDN10, SERPINA1, DHRS9, CRISP3, EVI2A, CSTA, AKR1C2, TGFBI, THBS1, SEMA3B, PTGS2, SNAI2,
DNAJB9, CCNA1, SPINK1, AKR1B1, CETN2, SFRP1, CD59, AKR1C1, HLA-DQA1, GLIPR1, GUSBP3, XIC, SLC6A14, MUC5AC, PLK1, RBM34, TSPAN1, GABRP, IER5, UPK1B, KLK6, PDZK1IP1, MAST4, PSMB5, MMD,
MECOM, NPEPL1, IKBKE, CNN1, TP53I3, RGS1, F3, LITAF, NPY1R, CHI3L1, RGCC, PLLP, RAB9A, SCGB2A1, MET, MMP10, BAMBI, PTN, IKZF1, DAXX, PSCA, ATP8B1, EPHB2, RRS1, WNT5A,
TPPP3, YPEL5, SCAND1, DHRS3, PTK2, ACTA2, S100A9, FOXG1, GRB7, ASRGL1, LPAR6, PPP1R16B, RAMP1, ADD3, TMOD1, C14orf132, BTG3, IRF4, CP, PLAT, KRT81, ALB, FN1, PI3, ZNHIT1,
GCNT3, TNFRSF17, IL17RB, GRIA2, FXYD2, SLC7A7, ASNS, RARRES1, LPAR1, APOBEC3G, ALDH3A1, INHBB, MEIS1, CDCA4, AMIGO2, RNASET2, UROS, LY96, PEX2, RRAGA, AFP, FOXJ1, SEMA3C, ELL2, BEX4,
GALNT12, MYRF, AHR, ISYNA1, AKR1B10, POU2AF1, GALC, PEPD, PLIN3, MAL, TMBIM4, FABP6, ATP5F1C, ATP6V1F, ELF3, CDC42EP3, NXT1, KRT17, KLRB1, TRIB2, NPAS2, TCN1, PDGFRA, TNFAIP2, DEFA4,
ALDH3B1, ZNF652, CHST1, SAMSN1, NTS, CITED2, TBCC, RSL1D1, PHLDA1, RASGRP1, SPINT1, DUSP9, ZNF394, SLC4A4, SNCAIP, LCMT1, SLAMF7, STC2, EXOSC4, CFI, SMYD2, TRIM29, CIB1, AGTR1, COL21A1,
IFI44L, PLK2, ATP6V0D1, HOXD1, GYPC, SOX17, DDX11, ABCG1, OGFRL1, ITM2C, TMEM231, GPR65, LIF, PIR, NDP, SSPN, FRMD4B, EIF3I, PNMA1, MPZL2, TBC1D8, KRT13, CXCL5, APEX1, GPI,
EGR2, NELL1, COL4A5, HMGA1, HIGD1A, CDH6, CTSC, DOK5, POLR2I, UBE2E3, PAMR1, CCR2, PMEPA1, DMAC2L, COXFA4, H2BC5, CCL20, DNMT3A, GTF2H3, RNF128, WT1, PFKP, BLVRB, APLP1, COX7A2L

Decreased expression (249):
XPO7, HMGCS1, CTSZ, EIF1AY, HS2ST1, RAPSN, HSPB1, MAP7, KDM5D, CASP2, RHOB, LSM5, DNAJA3, CD163, CDC20, EXPH5, MTUS1, LMNB1, F13A1, H1-0, MFHAS1, BMP4, TMEM176B, YES1, TCTA,
TXNIP, GPSM2, MTCL1, NFIB, MKNK2, CALCA, SLC39A14, ARHGEF10, WASHC4, TPD52, TYRP1, CCNA2, SCUBE2, COL3A1, INSR, APOD, ACTB, DPYSL3, BCHE, GATAD2A, GALNT7, CCN2, RGS16, FSTL1, RAD23B,
PBX3, ASCL1, SPARCL1, AQP1, PDLIM2, DRAM1, DDX3Y, NBPF10, JADE3, GAL, SLC16A1, NFAT5, IMPA2, BGN, PCP4, TBC1D9, NSMF, ZBTB18, CD99, CXCL9, MEX3D, TTC39A, SPOCK1, RCAN1, F12,
C1QB, CD320, NEAT1, TYMS, NOTCH2, NAV2, SIAH2, AKAP8, CD93, COQ8A, ABAT, ERG, GOLIM4, CGA, TNKS, TFF3, CYP2B6, DHRS2, SERPING1, WWTR1, GANAB, DIO2, PPP2R2A, PKN2, LMO3,
USP9Y, SPARC, ANXA6, SCGB2A2, ENO3, FCER1G, TM9SF3, SERPINF1, USP32P2, PTCH1, KBTBD11, STK10, FADS1, GDF15, AEBP1, TSFM, ALCAM, AFF1, DDAH1, GLUL, PNISR, KPNB1, CELF2, STK26, FASN,
SFTPA2, LIPG, DHCR7, HNRNPA2B1, CHSY1, RPS4Y1, MYB, CLU, MT1X, WWC3, GSK3B, AHNAK, ADGRG6, ISL1, SPRED2, GPD1L, MSN, ELAPOR1, USP7, KRT18, BBX, ADGRA3, APH1A, PAN2, SFTPB,
KLF2, ATP6V1B2, SPIN1, SRRM2, LECT2, CCL18, FHL1, MERTK, MYL1, MSX1, MAN2A1, JUND, IRS2, NAA15, ACSL1, PXDN, HSPA4L, TMEM158, NKX2-1, U2AF1, CD9, WIF1, LOXL1, ACADVL, PSD3,
DAZAP1, HOPX, CBS, DUSP4, AHCYL1, CROCCP2, TSPAN5, ATP8B4, PLA1A, CAV1, CDO1, RAB26, LRP4, PRDX1, ERLIN2, SCAMP1, SNX7, TDO2, RBM8A, RAB8A, ANKRD28, SMAD5, TNFRSF10B, DENND5A, MPDZ,
KRT1, LGALS1, PAK1, ARHGAP29, APLP2, NFATC3, RALGDS, PER1, CPD, PLS3, OGT, GTF2I, CNOT7, HNRNPH1, ERBB2, MT1M, LAMP5, PDK3, ARHGAP6, PDP1, EPB41L4B, SLC39A6, LMNB2, HNRNPA0, KIF1A,
THAP12, SFTPC, RNF38, CERS6, COL10A1, FNDC3B, MGRN1, UNC13B, CFD, TOB2, RPRD1A, RXRA, MTMR9, SC5D, CREBBP, EZR, EXOC5, LEF1, PCCA, PRC1, ARHGAP32, ARG2, ENTPD4, SLC15A2

Link: https://ncbi.nlm.nih.gov/gene/11148
